CPC019 HCC515 6H-vorinostat-10.0
Homo sapiens, Enrichr library LINCS L1000 Chem Pert

Set type: genes differentially expressed after treatment with a drug or compound
Resource: https://clue.io/

Up-regulated or higher (124):
MELK, DICER1, C14orf93, HHLA1, FOXC2, PPP2R2D, ELAVL4, FRS2, STUM, TAF7L, FAH, EXOG, RNH1, MLLT11, DKC1, CDC20, GOLGA1, APOE, PRCP, COPS7B, BMP15, ITGB4, CCL18, ACOX3, FAM182B,
DSG2, MAP3K4, C11orf71, DHRS12, BCL6, CLEC16A, HSPH1, GHR, COL4A3, CCDC144A, IGF1R, BNIP3, CPNE6, ATP6V0A2, ELK1, ZNF586, EMG1, GNB5, PTPRF, ETV2, CLCN7, GYG2, AKR1C2, ALG8, HES1,
ITIH3, XK, CCDC59, NCOA1, HSPA1L, PGM1, CNTNAP2, CALCRL, F10, FOSL2, CTNNA1, ANKRA2, DNAH3, ARID4B, KANSL1L, ALDH7A1, DST, CA12, HSP90B1, COL18A1, CCDC6, RRAGA, ANGEL2, IL22RA1, FBXO24,
GADD45A, GMFB, KCNJ13, PRDX6, ACSBG1, PRY, HEG1, BTD, BBIP1, RIPOR1, RANBP3, ABCG1, COPS8, FZD9, IGHM, DNASE1L3, ALAD, IGFBP1, RETREG2, CAPRIN1, ARHGEF18, DNMT3L, NAXD, EPS8L1, CXCL11,
STX1A, CHRDL1, ITGA7, AGBL5, KHDRBS3, NRG1, CD44, COL1A1, TRIM2, PTPRC, ELP4, NPY, DAPK1, ARHGAP28, HMOX2, CCNA2, BATF, DPYSL3, ARFIP2, CCNA1, CRISP1, ISOC1, ARPP19, EIF3B

Down-regulated or lower (98):
- AASDHPPT (aminoadipate-semialdehyde dehydrogenase-phosphopantetheinyl transferase)
- ADAMTS12 (ADAM metallopeptidase with thrombospondin type 1 motif 12)
- ADM (adrenomedullin)
- AIMP2 (aminoacyl tRNA synthetase complex interacting multifunctional protein 2)
- AKR1C1 (aldo-keto reductase family 1 member C1)
- AP1M2 (adaptor related protein complex 1 subunit mu 2)
- AP2S1 (adaptor related protein complex 2 subunit sigma 1)
- APOB (apolipoprotein B)
- APOBR (apolipoprotein B receptor)
- ARHGAP25 (Rho GTPase activating protein 25)
- ARHGAP35 (Rho GTPase activating protein 35)
- ARHGEF17 (Rho guanine nucleotide exchange factor 17)
- ARL3 (ARF like GTPase 3)
- ASGR1 (asialoglycoprotein receptor 1)
- ASMT (acetylserotonin O-methyltransferase)
- ATXN7L1 (ataxin 7 like 1)
- B3GALT1 (beta-1,3-galactosyltransferase 1)
- BAHCC1 (BAH domain and coiled-coil containing 1)
- BEND5 (BEN domain containing 5)
- BHLHE40 (basic helix-loop-helix family member e40)
- BIN1 (bridging integrator 1)
- BMP4 (bone morphogenetic protein 4)
- BMP6 (bone morphogenetic protein 6)
- CACNA1I (calcium voltage-gated channel subunit alpha1 I)
- CALM1 (calmodulin 1)
- CASP10 (caspase 10)
- CASP3 (caspase 3)
- CD84 (CD84 molecule)
- CDHR1 (cadherin related family member 1)
- CDX1 (caudal type homeobox 1)
- CGGBP1 (CGG triplet repeat binding protein 1)
- CISD1 (CDGSH iron sulfur domain 1)
- CLCNKB (chloride voltage-gated channel Kb)
- COMT (catechol-O-methyltransferase)
- CRHR2 (corticotropin releasing hormone receptor 2)
- CROCC (ciliary rootlet coiled-coil, rootletin)
- CYP2A7P1 (cytochrome P450 family 2 subfamily A member 7 pseudogene 1)
- CYTH1 (cytohesin 1)
- DAXX (death domain associated protein)
- DDX3X (DEAD-box helicase 3 X-linked)
- DMAC2L (distal membrane arm assembly component 2 like)
- EED (embryonic ectoderm development)
- EHD2 (EH domain containing 2)
- ERAP1 (endoplasmic reticulum aminopeptidase 1)
- EXOSC2 (exosome component 2)
- FAM149B1 (family with sequence similarity 149 member B1)
- FBXO11 (F-box protein 11)
- FGA (fibrinogen alpha chain)
- FHL1 (four and a half LIM domains 1)
- FOXI1 (forkhead box I1)
- FPGT (fucose-1-phosphate guanylyltransferase)
- FXYD7 (FXYD domain containing ion transport regulator 7)
- GHITM (growth hormone inducible transmembrane protein)
- GOLPH3 (golgi phosphoprotein 3)
- GPR137 (G protein-coupled receptor 137)
- H2AC8 (H2A clustered histone 8)
- H3C8 (H3 clustered histone 8)
- HFE (homeostatic iron regulator)
- HILPDA (hypoxia inducible lipid droplet associated)
- HS6ST1 (heparan sulfate 6-O-sulfotransferase 1)
- ITCH (itchy E3 ubiquitin protein ligase)
- JMJD6 (jumonji domain containing 6, arginine demethylase and lysine hydroxylase)
- KNG1 (kininogen 1)
- MIF (macrophage migration inhibitory factor)
- MROH9 (maestro heat like repeat family member 9)
- NCK2 (NCK adaptor protein 2)
- NMT1 (N-myristoyltransferase 1)
- NTRK2 (neurotrophic receptor tyrosine kinase 2)
- NUP93 (nucleoporin 93)
- NUSAP1 (nucleolar and spindle associated protein 1)
- OGT (O-linked N-acetylglucosamine (GlcNAc) transferase)
- OR7C1 (olfactory receptor family 7 subfamily C member 1)
- PCM1 (pericentriolar material 1)
- PDE4DIP (phosphodiesterase 4D interacting protein)
- PGGT1B (protein geranylgeranyltransferase type I subunit beta)
- PHKB (phosphorylase kinase regulatory subunit beta)
- PUM2 (pumilio RNA binding family member 2)
- PYY (peptide YY)
- RRN3 (RNA polymerase I transcription factor RRN3)
- SGF29 (SAGA complex associated factor 29)
- SH3BP5 (SH3 domain binding protein 5)
- SHB (SH2 domain containing adaptor protein B)
- SMNDC1 (survival motor neuron domain containing 1)
- SPTAN1 (spectrin alpha, non-erythrocytic 1)
- ST7 (suppression of tumorigenicity 7)
- STAT5B (signal transducer and activator of transcription 5B)
- TCERG1 (transcription elongation regulator 1)
- TP53BP1 (tumor protein p53 binding protein 1)
- TRIO (trio Rho guanine nucleotide exchange factor)
- TSPAN3 (tetraspanin 3)
- TUBB6 (tubulin beta 6 class V)
- UBE2L6 (ubiquitin conjugating enzyme E2 L6)
- XBP1 (X-box binding protein 1)
- ZNF783 (zinc finger protein 783)
- ZNF79 (zinc finger protein 79)
- ZNHIT2 (zinc finger HIT-type containing 2)
- ZNHIT3 (zinc finger HIT-type containing 3)
- ZNHIT6 (zinc finger HIT-type containing 6)
